# 0317956-0000-3858

Organism: Homo sapiens
Source: Harmonizome dataset CMAP Signatures of Differentially Expressed Genes for Small Molecules
Set type: small molecule perturbation
Association: gene-small molecule associations by differential expression of gene following small molecule perturbation
Measurement: gene expression by microarray

Increased expression (98):
- MAF (MAF bZIP transcription factor)
- LSS (lanosterol synthase)
- RXRB (retinoid X receptor beta)
- MTHFR (methylenetetrahydrofolate reductase)
- PTPRA (protein tyrosine phosphatase receptor type A)
- U2AF2 (U2 small nuclear RNA auxiliary factor 2)
- CPSF1 (cleavage and polyadenylation specific factor 1)
- AIF1 (allograft inflammatory factor 1)
- COL1A1 (collagen type I alpha 1 chain)
- CTIF (cap binding complex dependent translation initiation factor)
- PVR (PVR cell adhesion molecule)
- PDE3B (phosphodiesterase 3B)
- UCN (urocortin)
- TNFRSF25 (TNF receptor superfamily member 25)
- GGT1 (gamma-glutamyltransferase 1)
- CLIP2 (CAP-Gly domain containing linker protein 2)
- GPER1 (G protein-coupled estrogen receptor 1)
- NEK1 (NIMA related kinase 1)
- TRAF4 (TNF receptor associated factor 4)
- SRF (serum response factor)
- LSP1 (lymphocyte specific protein 1)
- THBS1 (thrombospondin 1)
- CPQ (carboxypeptidase Q)
- MOBP (myelin associated oligodendrocyte basic protein)
- COPA (coat protein complex I subunit alpha)
- ALDOB (aldolase, fructose-bisphosphate B)
- TXNIP (thioredoxin interacting protein)
- BTG2 (BTG anti-proliferation factor 2)
- RBL2 (RB transcriptional corepressor like 2)
- GGA2 (golgi associated, gamma adaptin ear containing, ARF binding protein 2)
- SRCAP (Snf2 related CREBBP activator protein)
- NPR1 (natriuretic peptide receptor 1)
- NPHS1 (NPHS1 adhesion molecule, nephrin)
- CLDN17 (claudin 17)
- SP1 (Sp1 transcription factor)
- FLOT1 (flotillin 1)
- CYP1A1 (cytochrome P450 family 1 subfamily A member 1)
- KRT9 (keratin 9)
- FBXO4 (F-box protein 4)
- KLHL22 (kelch like family member 22)
- RASA3 (RAS p21 protein activator 3)
- RB1 (RB transcriptional corepressor 1)
- FKRP (fukutin related protein)
- RBM5 (RNA binding motif protein 5)
- MET (MET proto-oncogene, receptor tyrosine kinase)
- EDN1 (endothelin 1)
- CFLAR (CASP8 and FADD like apoptosis regulator)
- GTPBP1 (GTP binding protein 1)
- ITGAM (integrin subunit alpha M)
- DAPK3 (death associated protein kinase 3)
- KIF24 (kinesin family member 24)
- RBP4 (retinol binding protein 4)
- RAC3 (Rac family small GTPase 3)
- JAK2 (Janus kinase 2)
- CEACAM7 (CEA cell adhesion molecule 7)
- ESR1 (estrogen receptor 1)
- CASP1 (caspase 1)
- TULP2 (TUB like protein 2)
- ST6GAL1 (ST6 beta-galactoside alpha-2,6-sialyltransferase 1)
- REM1 (RRAD and GEM like GTPase 1)
- LATS1 (large tumor suppressor kinase 1)
- TLR5 (toll like receptor 5)
- NKTR (natural killer cell triggering receptor)
- KITLG (KIT ligand)
- MEF2C (myocyte enhancer factor 2C)
- FGFR2 (fibroblast growth factor receptor 2)
- AKAP4 (A-kinase anchoring protein 4)
- GSN (gelsolin)
- GLYR1 (glyoxylate reductase 1 homolog)
- IL6ST (interleukin 6 cytokine family signal transducer)
- COL6A2 (collagen type VI alpha 2 chain)
- SEMA4G (semaphorin 4G)
- HTATSF1 (HIV-1 Tat specific factor 1)
- GBP1 (guanylate binding protein 1)
- OGFR (opioid growth factor receptor)
- VAV2 (vav guanine nucleotide exchange factor 2)
- A4GALT (alpha 1,4-galactosyltransferase (P1PK blood group))
- CEP250 (centrosomal protein 250)
- USP2 (ubiquitin specific peptidase 2)
- FSCN1 (fascin actin-bundling protein 1)
- MMP11 (matrix metallopeptidase 11)
- SLC16A3 (solute carrier family 16 member 3)
- DST (dystonin)
- FSHB (follicle stimulating hormone subunit beta)
- TAS2R1 (taste 2 receptor member 1)
- AQP3 (aquaporin 3 (Gill blood group))
- ELAVL3 (ELAV like RNA binding protein 3)
- KHK (ketohexokinase)
- NDRG2 (NDRG family member 2)
- POM121 (POM121 transmembrane nucleoporin)
- CPA4 (carboxypeptidase A4)
- IFT27 (intraflagellar transport 27)
- IGFBP3 (insulin like growth factor binding protein 3)
- NEAT1 (nuclear paraspeckle assembly transcript 1)
- C1QL1 (complement C1q like 1)
- FUS (FUS DNA/RNA binding protein)
- TRA2A (transformer 2 alpha homolog)
- RNF6 (ring finger protein 6)

Decreased expression (98):
- ABHD14A (abhydrolase domain containing 14A)
- ACTL8 (actin like 8)
- ADAP2 (ArfGAP with dual PH domains 2)
- AMH (anti-Mullerian hormone)
- ARHGAP10 (Rho GTPase activating protein 10)
- ARR3 (arrestin 3)
- B3GNT4 (UDP-GlcNAc:betaGal beta-1,3-N-acetylglucosaminyltransferase 4)
- C2CD2 (C2 calcium dependent domain containing 2)
- C4BPA (complement component 4 binding protein alpha)
- CALHM2 (calcium homeostasis modulator family member 2)
- CALML5 (calmodulin like 5)
- CDC42EP1 (CDC42 effector protein 1)
- CEMIP (cell migration inducing hyaluronidase 1)
- CGA (glycoprotein hormones, alpha polypeptide)
- CHST8 (carbohydrate sulfotransferase 8)
- CORO7 (coronin 7)
- CTNNB1 (catenin beta 1)
- DNAAF2 (dynein axonemal assembly factor 2)
- DUSP4 (dual specificity phosphatase 4)
- DYM (dymeclin)
- EGR3 (early growth response 3)
- ELMO3 (engulfment and cell motility 3)
- ELP6 (elongator acetyltransferase complex subunit 6)
- EMID1 (EMI domain containing 1)
- ENOX1 (ecto-NOX disulfide-thiol exchanger 1)
- EPHA2 (EPH receptor A2)
- EPHB6 (EPH receptor B6)
- FAM131A (family with sequence similarity 131 member A)
- FBXL8 (F-box and leucine rich repeat protein 8)
- FFAR2 (free fatty acid receptor 2)
- FGF23 (fibroblast growth factor 23)
- FLJ22184
- FOXC1 (forkhead box C1)
- GARRE1 (granule associated Rac and RHOG effector 1)
- GDPD5 (glycerophosphodiester phosphodiesterase domain containing 5)
- GEMIN8 (gem nuclear organelle associated protein 8)
- GLS2 (glutaminase 2)
- GNA14 (G protein subunit alpha 14)
- GPT (glutamic--pyruvic transaminase)
- H1-5 (H1.5 linker histone, cluster member)
- H2AC14 (H2A clustered histone 14)
- H4C3 (H4 clustered histone 3)
- HDAC5 (histone deacetylase 5)
- IER5 (immediate early response 5)
- IFNA14 (interferon alpha 14)
- IL22 (interleukin 22)
- IRF2BP1 (interferon regulatory factor 2 binding protein 1)
- IRF7 (interferon regulatory factor 7)
- ITGA3 (integrin subunit alpha 3)
- KBTBD11 (kelch repeat and BTB domain containing 11)
- KDM8 (lysine demethylase 8 (putative))
- KIF13A (kinesin family member 13A)
- KLF3 (KLF transcription factor 3)
- KREMEN2 (kringle containing transmembrane protein 2)
- LARP6 (La ribonucleoprotein 6, translational regulator)
- LIF (LIF interleukin 6 family cytokine)
- LMNB1 (lamin B1)
- LRP5 (LDL receptor related protein 5)
- MAN2C1 (mannosidase alpha class 2C member 1)
- MMP15 (matrix metallopeptidase 15)
- MRPL52 (mitochondrial ribosomal protein L52)
- MYBBP1A (MYB binding protein 1a)
- NAV2 (neuron navigator 2)
- NOD1 (nucleotide binding oligomerization domain containing 1)
- NXPH4 (neurexophilin 4)
- PFKFB3 (6-phosphofructo-2-kinase/fructose-2,6-biphosphatase 3)
- PGPEP1 (pyroglutamyl-peptidase I)
- PLA2G3 (phospholipase A2 group III)
- PLCD1 (phospholipase C delta 1)
- PLEK2 (pleckstrin 2)
- PLEKHO2 (pleckstrin homology domain containing O2)
- PLEKHS1 (pleckstrin homology domain containing S1)
- POLL (DNA polymerase lambda)
- POLR1G (RNA polymerase I subunit G)
- PTPRE (protein tyrosine phosphatase receptor type E)
- PYCR3 (pyrroline-5-carboxylate reductase 3)
- RAB36 (RAB36, member RAS oncogene family)
- RASGRP1 (RAS guanyl releasing protein 1)
- RIBC2 (RIB43A domain with coiled-coils 2)
- S100A9 (S100 calcium binding protein A9)
- SHARPIN (SHANK associated RH domain interactor)
- SIDT1 (SID1 transmembrane family member 1)
- SLC43A1 (solute carrier family 43 member 1)
- SPRY2 (sprouty RTK signaling antagonist 2)
- SSR3 (signal sequence receptor subunit 3)
- STAG3L4 (STAG3 cohesin complex component like 4 (pseudogene))
- TGFBI (transforming growth factor beta induced)
- TRABD (TraB domain containing)
- TUBA3C (tubulin alpha 3c)
- TUBA4B (tubulin alpha 4b)
- TUT1 (terminal uridylyl transferase 1, U6 snRNA-specific)
- XAB2 (XPA binding protein 2)
- ZMAT4 (zinc finger matrin-type 4)
- ZNF358 (zinc finger protein 358)
- ZNF365 (zinc finger protein 365)
- ZNF442 (zinc finger protein 442)
- ZNF532 (zinc finger protein 532)
- ZNF747 (zinc finger protein 747)
